Organism: Homo sapiens
Source: Harmonizome dataset CM4AI KOLF21J CRISPRi Gene Perturbation Atlas
Set type: gene perturbation
Association: gene-gene perturbation associations by differential expression of gene A following perturbation of gene B
Measurement: gene expression by RNA-seq

Increased expression (238):
TUBA3D, CTRC, GNLY, PLIN1, DNASE1L2, UGT1A7, FOXA2, HGF, CNTNAP4, TBX15, AIFM3, ZNF492, ADAMTS9, RASL10A, PRB4, PCDHA2, GABRB2, ELAVL4, SRL, TSSK4, CFHR3, CST11, ABCC9, PDE6C, MTTP,
ARHGAP36, RNF133, OR4D9, C2orf78, ACY3, GSTT2, CRYAA, PRR29, RTP4, C12orf42, KIAA1755, MYO1A, BMP3, ATOH1, TAS2R1, TNFSF10, SFTPB, ZNF556, RGPD4, PAEP, ACVRL1, NEUROG3, MGAT4D, BFSP2, EPHB3,
ZBTB16, SPMIP11, EPOP, FYB1, ANGPTL8, H3-5, SQOR, ARX, PTH1R, PROP1, GPR34, APOBEC3H, SMIM38, CBLIF, DEFB131B, TEX53, ADAMTSL4-AS2, AGA-DT, C17orf113, GREP1, H4C14, SMIM35, CPHXL, CFAP299, MAJIN,
ACSL5, TTR, CFAP45, MIA, IL6, COXFA4L3, UROC1, FCGR2B, GOLGA6L2, C3orf80, AXDND1, DSG1, MYOT, S100B, SBSN, PCP4L1, GCSAM, UGT2B7, TBX10, GATA4, NPIPB8, DDTL, C7orf57, UTS2, PGLYRP2,
NDUFA10, GH1, HP, GNA15, GAGE10, RAD21L1, SLC13A2, EDN2, GSTA1, SCNN1D, B4GALNT2, GNG8, IP6K3, FUT3, FITM1, IBSP, PLGLB1, C5AR2, CLEC4D, RUFY4, SPRN, DNAH10, DYDC1, LCT, SERINC4,
TBX1, TRIM58, FAM209A, DRD2, RGCC, PPP1R14D, PCDHGA3, F2RL3, HLA-DOB, SLC32A1, POF1B, EFCAB9, KLHL6, CTAGE1, NOX1, SLCO2B1, PRM1, PRR35, IL1A, OR6J1, WNT8B, CCNA1, SERPINB2, KCNK15, LRRC74A,
MMP13, ANGPTL6, ZPLD1, TGM6, GPD1, SMPD3, DDX53, SEZ6L, LIF, FAM81B, GPT, TEX29, FXYD2, ACADL, NPC1L1, AGBL4, GH2, COL22A1, MYLK2, TYR, RERGL, SULT1C2, RTN4RL1, NKX6-1, GRAPL,
FGF16, NOBOX, ATP6V0D2, ECEL1, OR2A5, CATSPER4, TRPM1, SHISA2, ACER3, SF3B4, GTF2H1, TMEM237, USP28, SNX31, UNC5C, MPPED1, CCN3, SMAP1, EFNA2, STARD9, MEIOC, PGAP4, LTB4R, FAM240A, OR2A14,
SLC43A3, EFR3B, TMEM255A, KLHDC1, KCNC1, NSA2, EDRF1, THOC7, GNB5, FAM131B, NWD2, ZGRF1, RNF220, ZNF205, ISYNA1, KLF8, POLE, MKS1, KRIT1, ZNF358, HMX2, TIGD2, PTGDS, LRRC3, TNS1-AS1,
NLRC4, MXRA5, IL11RA, PLCB4, CCDC181, GCSH, UBAP1, GINS2, PTGFRN, ST8SIA2, DMXL1, DMAP1, LRCH1

Decreased expression (102):
MAP3K4-AS1, SLC16A6, EPHX4, FNDC7, NOD2, MYL7, IDNK, DCST2, ALLC, SLC28A1, CELA2B, CMTM2, TRPC6, BTC, ERFE, KASH5, VEGFD, SMIM41, SAPCD1, GOLGA6L10, CCR4, TBX6, PEX12, ATP9A, INHBC,
CPO, LRRC32, PCSK1, EBF3, ZC3H11C, RASA4, TMPPE, TEX22, UPK1A, LRRIQ3, RIBC1, TEX19, CCDC7, EVL, GUSB, CDKN1C, CLCC1, USP9X, PAK1IP1, GAS2L1, RWDD2B, CLDN1, CNTN2, KLF11, PTPRR,
UGT3A1, TFDP2, CLHC1, ZSCAN25, PRICKLE3, CFAP221, EIF2D, GAS2, RFX3, NUP43, DYNC2LI1, FOXN2, CRABP1, GABRR3, TEFM, ZCRB1, ITPA, MSH3, HCN3, RAP2B, PIGG, LENG8, MYCBPAP, CERCAM, FCSK,
GRB14, DUSP28, CREB5, PHLDA2, PBRM1, CHST6, SPATS2L, RCBTB2, HSPH1, FNBP4, ZFP2, MGAT4A, IL20RA, GK, TMEM238, RNF103, HADHA, IPO5, VPS33A, PTPN9, C17orf75, PHTF2, CFAP70, B9D2, PPP1R12C,
DDX20, ORAI2

Set: GLRX2
glutaredoxin 2. The protein encoded by this gene is a member of the glutaredoxin family of proteins, which maintain cellular thiol homeostasis. These proteins are thiol-disulfide oxidoreductases that use a glutathione-binding site and one or two active cysteines in their active site. This gene undergoes alternative splicing to produce multiple isoforms, one of which is ubiquitously expressed and localizes to mitochondria, where it functions in mitochondrial redox homeostasis and is important for the protection against and recovery from oxidative stress. Other isoforms, which have more restrictive expression patterns, show cytosolic and nuclear localization, and are thought to function in cellular differentiation and transformation, possibly with a role in tumor progression. [provided by RefSeq, Aug 2011] (NCBI Entrez Gene Database, 51022)
